Organism: Mus musculus
Source: Enrichr library RNAseq Automatic GEO Signatures Mouse
Set type: genes differentially expressed between conditions of a GEO RNA-seq study

Up-regulated or higher (250):
Aagab, Abhd4, Abtb1, AC164883.2, Ackr3, Acsl3, Adra1b, AI464131, Aldh3a1, Alx3, Ankrd44, Apcdd1, Aqp1, Arhgef19, Arl4c, Arl4d, Arrdc3, Auh, Baalc, Bckdha, Bcl3, Bglap, Bglap2, C1qtnf1, C2cd4c,
Cables1, Calcoco1, Camk4, Ccn5, Cebpb, Cebpd, Chn1, Chp1, Chst12, Chst8, Cited1, Clec2d, Col2a1, Colq, Crem, Crispld2, Crlf1, Csdc2, Csf2rb, Cxcl1, Cyp1b1, Cyp26a1, Ddit4, Dhx40, Dio3,
Dipk1c, Dnajc12, Dram2, Efna1, Efnb2, Emb, Enpp6, Epdr1, Errfi1, Exd1, Eya1, Eya2, Fam131a, Fam167a, Fam20a, Fas, Fbl-ps2, Fbxo31, Fgd2, Flrt2, Fos, Fosl2, Foxf1, Fzd1, Gadd45a,
Galnt2, Gask1a, Gbp3, Gfra1, Gja1, Glis1, Glul, Gm45140, Gm9517, Gng4, Got1, Gpr153, Gprc5c, Gramd2b, Grem2, Has2, Hbp1, Hdac4, Hopx, Hs3st1, Htra1, Htra4, Ifngr1, Igf1, Igfbp4,
Il1rl1, Il20ra, Il4ra, Il6, Inhbb, Irak3, Itga11, Itga9, Itgb3, Kcne4, Kcnk10, Klc4, Kremen1, Krt31, Krt33b, Krt36, Ksr1, Lef1, Letm2, Limch1, Lpcat2, Lrp8, Lrrc17, Ly6c1, Mafb,
Mcam, Mcf2l, Mcub, Medag, Megf10, Hgf, Mgp, Mindy1, Mmp13, Mmp2, Mmp28, Mreg, Mrgprf, Mtcl1, N4bp2l1, Nap1l5, Ncald, Net1, Nfatc4, Nmrk1, Notum, Nr4a1, Nr4a2, Nrp1, Nudt4,
Nupr1, Osbpl9, Osmr, Ostf1, Parvb, Pde4b, Pde4d, Pdk2, Pdk4, Pdpn, Pgam1-ps2, Pid1, Pim1, Pitpnc1, Pkdcc, Plau, Plaur, Plpp3, Plxna2, Pmepa1, Pnp, Pomgnt2, Ppfibp2, Prex1, Prr5,
Ptgfr, Ptn, Ptp4a1, Ranbp3l, Rapgef3, Rasl10b, Rassf2, Retreg1, Rftn1, Rgs2, Rnf122, Rnf167, Rnf225, S1pr1, Scg2, Sema4f, Sfrp1, Sfrp4, Sgip1, Sgms1, Sh3bp4, Shc2, Shisal1, Slc1a3, Slc2a13,
Slc2a3, Slc35d1, Slc37a2, Slc43a2, Slc67a2, Slc6a17, Slc7a7, Slpi, Smim3, Snai1, Socs3, Sorcs2, Srxn1, St7, Stac2, Stat3, Synpo, Taf8, Tcp11l2, Tgfa, Tll1, Tmco6, Tmem100, Tmem140, Tnfaip6,
Tnfrsf19, Tnfrsf9, Tnfsf11, Tpcn2, Trib2, Trp53inp1, Trp53inp2, Tsc22d3, Tshz3, Tspan11, Ttc39c, Ttyh2, Ubald2, Vdr, Vit, Vps37b, Wdr45, Wif1, Wnt4, Wnt9a, Ypel3, Zfp503, Zfp52, Zfp874b, Zhx2

Down-regulated or lower (250):
Cyp26b1, Mars2, Tfrc, Rassf3, Ciart, F3, Rcan2, Ldlr, Kif21b, Akap6, Spns2, Hmgcr, Ndnf, Mylip, Swap70, Ell2, Enc1, Nhsl1, Akap1, Pawr, Ccn4, Serpine1, Tgif2, Neurl2, Lbh,
Slc16a10, Slc7a6, Npffr1, Tmem229b, Gpr176, Bcar3, Arhgef10l, Tcf7, Sp7, Btla, Cxcl12, Tnfrsf11b, Dkc1, Klf4, Rasl11a, Erf, Ccdc74a, Abhd17c, Slc22a23, Plcd1, Dzip1l, Vipr1, Pdp1, Tmeff1, Dlx3,
Snta1, Klf15, Nuak1, Cd2ap, Ccn2, Adm, Thbd, Slc24a3, Ihh, Insc, Hps3, Phospho1, En1, Mef2c, Rtl3, Scn3a, Polr1b, 2310022B05Rik, Pald1, Cdh2, Eepd1, Polr3g, Lifr, Gnb4, Myc,
Zfp862-ps, Gfra2, Stc2, Adra1d, Bcl11b, Bok, Myo1d, Rflnb, Pik3ip1, Cavin4, Ppp1r3b, Bmp2, Tnik, Trmt61a, Syde2, Cd276, Ripor2, Kansl2-ps, Ism1, Ankrd34a, Slc13a5, Dtx4, Rtn4rl1, Ahrr, Vgll3,
Shisa2, Lzts1, Pak3, Lfng, Gm266, Lmod1, BC030336, Macroh2a2, Tmem86a, Rpgrip1l, Nrbf2, Arhgef6, Grb14, Ak4, Lpar3, Ccdc88c, Kbtbd11, Irx5, Panx3, Osbpl5, Gask1b, Oxsr1, Cemip, Fgd3, Rcor2,
Gm31520, Ptprj, Irx3, Egr2, Rnf43, Adamts18, Esm1, Rgs3, Id3, Ptx3, Eeig1, Bcl2, Gm8226, Mat2a, Kcnip3, Abi2, Sncaip, Rtkn2, Cdk5r1, Pard6g, Polr3e, Lmcd1, Thbs1, Gadd45g, Ncs1,
Fto, Ano6, Dusp7, Klhl30, Rspo2, Cyth3, Srf, Fhod1, Dlk2, Pitx2, Slc6a6, Ca8, Rhobtb3, Mgat5, Inhba, Foxd1, Krt12, Zfp365, Runx2, Lgalsl, Vav2, Tmtc2, Tiam2, Lrrfip1, Antxr2,
Fmnl3, Mical2, Pdlim5, Chsy1, Gcnt1, Tent5a, Fam180a, Irx1, Plekho1, Smpd3, Il17rd, Cdo1, Sorbs2, Tmem119, Wnt10b, Wnt5a, Calhm5, Raph1, Hdac9, Chst15, Insig2, Mtus2, Snx7, Hs6st1, Fzd5,
Exoc3, Gpsm2, Gyg1, Slc25a13, Lmo7, Tbx2, Rerg, Cd200, Ppm1e, Sgms2, Fzd8, Tlcd3a, Trim8, 1700066M21Rik, Dipk2a, Lvrn, Jak2, Fam43a, Lins1, Tnfaip3, Satb2, Ankrd13b, Farp2, Tbc1d4, Slc35g1,
Sap30, Lgi2, Bsn, Vasn, Rnf144b, Ehbp1l1, Kctd12, Spry1, Dixdc1, Hspb7, Slc8a3, Ddit4l, 3425401B19Rik, Cdc42ep1, Cacna1h, Pdgfa, Sinhcaf, Cited2, Smtnl2, Runx1, Hsd17b7, Fam13c, Entrep1, Apln, Rspo3

Set: Vehicle Pth Ykl-05-093 Ocy454 GSE76932 1
Study: GSE76932
